Progressive Condensation H3K9 Regulate GSE73221 1
Mus musculus, Enrichr library RNAseq Automatic GEO Signatures Mouse

Study: GSE73221
Set type: genes differentially expressed between conditions of a GEO RNA-seq study

Up-regulated or higher (250):
Nostrin, Gadd45a, Npdc1, Rundc3a, Ptger3, Calr, Sh2d1b1, Scin, Wsb2, Adam3, F13a1, Ncf4, Cavin2, Il22ra2, Sox6, Lrp11, Chd5, Thsd4, Lsp1, Ccr2, Gm29394, Spns3, Ahrr, Nlrp1a, Slc22a3,
Gss, Gpr160, Slc9a9, Nebl, Baiap3, Fgl2, Dnajc6, Larp1b, Csgalnact2, Zbtb16, Or6p1, Samd13, Adamtsl3, Prtn3, Tespa1, Gm10384, Noxa1, Unc5cl, Itpripl2, Nans, Pde2a, Card9, Snx31, Tyrobp, Abca1,
Rbm20, Rab3d, Krt80, Anxa4, Siglecf, Plscr2, Tcam1, Tmed3, Slc25a12, BC035044, Muc5b, Atp8b5, Sec22c, 4921536K21Rik, Bank1, Lat, Grk3, Gapt, Pramel3e, Ms4a6c, Tcp11x2, Anxa11, Clstn3, Orai2, Tnfrsf1b,
Ncf2, Lrrc66, Cd63, Ccr1, RP24-243J4.5, Homer2, Kcnj10, Gfod1, P2rx5, Myo1d, Slc16a10, Smim5, Cxcr2, Gmpr, Cpne5, Nin, Dpp4, Arhgdia, Tmem229b, Hmbs, Pdzph1, P2ry2, Ly6e, Dtx4, Trim30c,
Irak3, Trav13n-4, Gadl1, Gm7340, Ttc39c, Pecam1, Gm14569, Col9a3, Nlrc4, Itga2b, Aldh1a7, Lrrn4cl, Cebpa, Kif19a, Cadm3, Ss18l2, 1700020L24Rik, Mpp4, Klk8, Lrtm3, Plac8, Shisa2, Nrp1, Mapkapk3, Mrgpra2b,
Gm43110, Trav14n-3, Acsbg1, Cd84, Arid3a, Ptgds, Kcng2, Cpn1, Albfm1, Trim9, Scamp5, Camk2n2, Hmgn5, Tmem163, Tnfaip2, Entpd2, Itgal, Chdh, Gzmb, P2rx4, Col1a2, Fut7, Rtn4r, Atp1a3, Rgs9bp,
Gpr31b, Hbb-bs, Ndrg1, Ces2g, Tent5a, Ca3, Tada2b, Gm31520, Tlr7, Haao, Cd300lb, Ltb4r1, Fhl2, Tspoap1, Cd300c2, Paqr4, Rap1gap2, Rnase6, Fcer1g, Slc24a5, Klf1, Ivl, Ms4a6b, Prob1, Tmprss7,
Scamp3, Nkg7, Mpo, As3mt, BC064078, Epha7, Alox5, Nt5dc2, Spta1, Gm20518, Or2v1, Ankrd9, Igfbp7, Lypd6b, Espnl, Cd5, Itgam, Tdg-ps, Ifi47, Ehd3, Mitf, Ldhal6b, Rad9b, GM20425, Icam4,
Gstm2, Als2, Tec, Bpifc, Grm1, Tnfaip8l2, Btnl9, Cacna1f, Cacna1b, Cryab, Tacstd2, Il31ra, Mybpc3, Kel, Ptprn, Slc16a6, Trbv13-2, Slc5a11, Acss2, Itgax, Sell, Lrrc61, Tdg-ps2, Rhag, Gp1ba,
Fgf3, Slc6a13, Prss3b, Tmprss3, Hbb-bt, Dusp9, Gm10521, Gata1, Kcnq3, Serpinc1, Mns1, Slc43a3, Ctsg, Rapsn, Myo1f, Clec12a, Exoc3l, Mpeg1, Afp, Nrap, RP23-281F13.1, Ece2, Ubash3a, Lat2, Slc7a8

Down-regulated or lower (250):
Mmp16, Cobll1, Scn1b, Gm3883, Robo1, Arhgef12, Zfp365, Fah, Adcy6, Dzip1, Setbp1, Stbd1, Slc18b1, Ccdc112, Lurap1, Bdh2, Pcdhga5, Pcdhgb5, Gchfr, Zmym6, Rcn3, Wdr54, Stag3, Zdhhc2, H2ac25,
Ift57, Plcb1, Iqcg, Pcdhga12, Rbm12b1, Cdkn1c, Ehd2, Hmgn3, Rnf144b, Serpine2, Sgce, Erg, F5, Lmbr1, Pcdhb22, Spred3, Gm5784, Dcaf12l2, Ccdc92, Zfp467, Gabre, 1700030C10Rik, Dnm1, Camk1d, Hbegf,
Plekha7, Ift81, Ube2e2, Dlg5, Kank2, Sdc1, Zbtb10, Coro2b, Clstn1, Prrg4, Lix1l, Lonrf3, Apbb1, Pxdn, Mmp28, Dcaf12l1, Xkr6, Mettl27, Susd4, Mb21d2, Arhgap29, Pcdhgb6, Selenon, Pde5a, Esam,
Sytl2, Oas3, Gfra4, Pglyrp2, 3110053B16Rik, Vangl1, Ly75, Serpinh1, Tmem67, Col4a2, Hs3st1, Jag2, Wfdc2, Yes1, Uchl1, Fam131a, Rab36, Fhip1b, Ndn, Rorc, Hspa12b, Npr2, Tgm2, Ikbke, S100a6,
Pcdhga10, Fam13a, Crb3, Galnt12, Il27ra, Chst2, Hdac9, Rigi, Dennd2a, Sbf2, Mmp11, Cd302, Gpr137b, Hid1, Syde1, Nkx2-3, Arhgap42, Bend5, Dock6, Shtn1, Agpat4, Cep126, Slc6a17, Lefty1, Tox,
Fscn1, Asb13, Arhgef40, Mpdz, Mpped2, Myof, Card10, Hap1, Rhoc, Pabpc4l, Gm13301, Sytl1, Dennd11, Ddit4l, Trp53i11, Gnb5, Rab23, St3gal2, Sall2, Nyap1, Pkd2, Fermt2, Ak1, Tmod2, Padi4,
Tmc3, Cpt1c, Rhod, Nhsl1, Dlc1, Tns2, Apc2, Peg3, Gpc2, Gm13241, Zscan18, Ryk, B430203G13Rik, Gm2163, Prom1, Gm20878, Snn, Myo5c, Plekhg2, Mansc1, Anks6, Pdk2, Irf7, Skida1, Dst,
Rnf150, Efna1, Epb41l4b, Plekha8, Itgb5, Snrpn, Hoxa7, Pramel12, Rbfox2, Fbln1, Trpc6, Gm13245, Bach2, 4930447C04Rik, Prkaa2, Lin28b, Gbp9, Plekha6, Ecscr, Nbea, Map3k12, Ust, Igf2r, Map9, Arhgef17,
Camk2d, Pcdhgb7, Gpsm2, Cdr2l, Nrk, Alpl, Rims3, Ddr1, Gm38393, Lca5, Prex2, Mfhas1, Arhgef25, Fam184a, Smarca1, Gm13889, Col4a1, Sesn3, Fcgrt, Fzd6, Ninl, Gm9697, Hs6st2, Syne2, Jag1,
Cdk14, Galc, Gpr45, Kcnj5, Ptprk, Scube3, Dnal1, Igdcc4, Map1b, Sorbs2, Adhfe1, Ccdc158, Spaca6, Bcam, Ephb4, F11r, Hoxa10, Ltb, P3h4, Pld2, Foxa3, Plxnc1, Atp8b2, Wdr35, Jam3
